MCF7 VANDETANIB 1ΜM 24H
Homo sapiens, Enrichr library Sciplex Drug Perturbation Signatures 2025

Set type: genes differentially expressed after treatment with a drug or compound
Resource: https://jaspar.elixir.no/

Up-regulated or higher (500):
AARS1, ABAT, ABCA5, ABCC5, ABTB2, ACLY, ACTN1, ACTN4, ACVR2B, ADAMTS19, ADAR, ADCY1, AGO2, AGO4, AHCYL1, AKAP13, AKAP9, AKT1, ALCAM, ALKBH1, AMFR, AMIGO2, AMOTL1, ANK3, ANKRD17,
ANKRD50, ANXA9, AOPEP, AP1G1, AP5S1, ARFGEF1, ARHGAP12, ARHGAP24, ARHGAP32, ARID2, ARMC9, ARRB1, ARSD, ATOSA, ATP5F1E, ATP6V1G1, ATRNL1, ATRX, ATXN1, ATXN7, AUH, AXIN1, BAG1, BAG3, BASP1,
BAZ2B, BCAR3, BCAS1, BCAS3, BCAS4, BCL2, BCL2L11, BCOR, BICRAL, BLVRB, BPTF, BRAF, BRD4, BTG1, BTRC, CA12, CA2, CALCR, CAMSAP2, CAPN1, CATSPERG, CCDC149, CCDC170, CCDC47, CCDC6,
CCN5, CCNL1, CD164, CD55, CDC37, CDC42BPA, CDCA4, CDH18, CEMIP2, CEP120, CERS2, CHD8, CHLSN, CLASP2, CLDN4, CLIC4, CLIP1, CLU, CNKSR3, COL5A1, COX4I1, COX6C, CPLANE1, CRADD, CRYBG1,
CST3, CTNND2, CUX1, CXXC5, DAD1, DCAF5, DCAF7, DCDC2, DDAH1, DDX6, DENND4A, DIP2C, DLG5, DMD, DNAJB6, DSCAM, DSTN, DTNA, EEA1, EEF1D, EEIG1, EGLN3, EIF2AK2, EIF2AK3, EIF2S1,
ELF3, ELOVL2, ENTREP1, EPB41L1, EPHA4, EPHA6, ERBB4, ERC2, ESCO1, ESR1, EVL, FAM107B, FAM177A1, FAM193A, FARP2, FBH1, FBP1, FBXL18, FDFT1, FHIT, FLNB, FMR1, FOSL2, FOXJ3, FOXO3,
FREM2, GALNT6, GAN, GATA3, GFRA1, GIGYF2, GLCCI1, GNAS, GNB2, GNS, GOLGA4, GPBP1, GPC6, GPRC5A, GREB1, GRID1, GRINA, GSTM3, GTF2A1, GTF2F2, H2AX, H2BC5, H2BC8, H3-3B, H3C12,
H4C8, HEATR5A, HELB, HELZ, HERC6, HIF1A, HIP1, HMCN1, HOMER2, HS2ST1, HS3ST3A1, HSD17B4, HSH2D, HSPA9, HSPB1, IDI1, IER2, IER5L, IFI6, IFT140, IGFBP4, IGFBP5, IL13RA1, IRF2BPL, IRS1,
ITPR2, ITPRID2, ITSN2, JAK1, JAK2, JMJD1C, KANSL1L, KAT6B, KATNIP, KAZN, KCNK1, KDM3A, KDM6B, KDM7A, KIAA1217, KIF16B, KLF6, KLHDC2, KMT2E, KPNA6, KRIT1, KRT19, KRT8, LARGE1, LCORL,
LGALS3, LLGL2, LMBR1, LRBA, LRP1B, LRRFIP1, LRRFIP2, LSM14A, LURAP1L, LYPD6, LYPD6B, MACF1, MACROD2, MALRD1, MAP2K2, MAST4, MAVS, MB21D2, MBTD1, MED13, MED13L, MED29, METAP1, METAP2, MFN1,
MGAT4A, MKNK1, MLPH, MRPS34, MSI2, MYL12A, MYL6, MYO5A, MYOF, NAALADL2, NBEA, NCALD, NCAM2, NCKAP5, NEDD9, NEK1, NFAT5, NFATC2, NINJ1, NIPBL, NMD3, NOS1AP, NPEPPS, NR2C2, NR3C1,
NR4A1, NRCAM, NRDC, NRG3, NRP1, NUCB2, NUFIP2, NXNL2, OAZ1, OSBPL9, OSGIN2, PALLD, PALS1, PAPSS2, PARD6B, PAWR, PCDHB16, PGR, PHF20L1, PHPT1, PIGU, PIK3R1, PKIB, PLD3, PLEC,
PLXDC2, PLXNA3, PNRC1, POGZ, POLR2A, PPA1, PPIF, PPIP5K2, PPL, PPM1D, PPP1R12A, PPP1R12B, PPP1R13B, PPP1R15B, PPP3CA, PREX1, PRKAR1A, PRKG1, PRLR, PRUNE2, PSMD11, PTMS, PTP4A2, PTPRK, QPRT,
R3HDM2, RAB10, RAB3D, RAB7A, RABEP1, RAD23B, RAI1, RANBP10, RAP1A, RAP1B, RASSF8, RDX, RERE, REV1, RGS6, RHBDD2, RHOB, RHOBTB3, RHPN2, RIN2, RNF11, RNF115, RNF213, RNF43, RNFT1,
RPL18, RPL6, RPS28, RPS8, RSL1D1, RSL24D1, RTCB, RTF2, RTN3, S100A14, SACK1B, SAMD1, SAMD12, SCAF11, SCD, SCRN1, SCUBE2, SEC24A, SEC63, SENP5, SERF2, SET, SETD2, SFXN2, SGMS1,
SGPP1, SH3BP5, SIAH2, SIK2, SIK3, SIPA1L1, SKAP2, SKIL, SLC19A2, SLC24A3, SLC25A2, SLC25A25, SLC25A29, SLC26A2, SLC38A1, SLC38A2, SLC39A6, SLC7A2, SLFN5, SORT1, SOS1, SOX4, SP100, SPINT2, SPOP,
SPOPL, SPPL2A, SPTSSB, SRGAP1, SRR, SS18L1, ST6GALNAC2, STARD10, STARD13, STARD7, STAU1, STAU2, STC1, STC2, STK4, SULF2, SULT2B1, SYTL5, TACC1, TACSTD2, TBC1D5, TBC1D9, TCAIM, TENM3, TFAP2C,
THRAP3, TIAM2, TIMP3, TINCR, TIPARP, TM7SF3, TMBIM4, TMCC1, TMED8, TMEM117, TMEM131, TMEM131L, TMEM135, TMEM161A, TMEM164, TMEM64, TNPO1, TNRC18, TOB1, TOB2, TOR1AIP2, TPD52L1, TPM1, TPM4, TRAFD1,
TRERF1, TRIM37, TRIM56, TRIQK, TRPM7, TSC22D1, TSLIG1, TTL, TUBA1A, TXNRD1, UBA52, UBC, UBE2K, UBE3D, UBR1, UBTD2, UBXN7, UGCG, UGT2B15, ULK1, ULK2, USP53, USP9X, UST, VAMP8,
VMP1, VPS13C, VSIG10, WAC, WIPF1, XBP1, YIPF5, YWHAZ, ZBTB11, ZBTB4, ZBTB7A, ZC3H13, ZC3H4, ZDHHC7, ZFC3H1, ZFHX3, ZFR, ZFX, ZKSCAN1, ZMYND11, ZNF217, ZNF251, ZNF33A, ZNF444, ZNRF1

Down-regulated or lower (498):
PPM1G, POTEF, JPT1, BSG, SERPINA3, SYNCRIP, MLEC, RPL3, ASPM, ELF2, SKA2, POLA1, PI4KA, ITGA3, UGDH, RPL15, RPS6, ECE1, MYO6, MAP3K1, KMT2C, RANBP17, SLC7A1, PACSIN2, SHISA5,
NSD1, RPS29, FRYL, WWOX, SRPK2, CAMK1D, TANK, CHCHD3, THADA, NCOA3, CUEDC1, ADGRV1, ZNF609, NPAS2, AFF4, KDELR2, HS6ST3, NT5C2, UBE2Z, UBL3, RBL1, ABHD3, TUBA1B, PPIG, SDK1,
PITPNC1, RSF1, LRIF1, DNMT1, RBM39, VTI1A, ACTR2, FBXO28, GATAD2B, TET2, DENND1A, TUBB, RPL35A, CCND1, SRSF4, RNASE3, PPP2R2A, RPS13, SMIM14, ANKIB1, RPL36, TCF7L2, RPL8, EIF2B3, NPDC1,
CDK5RAP2, STK38, NVL, ATAD5, DDX56, CTNNB1, RPL30, FNBP4, RAD51B, RMND1, AHCYL2, CNOT4, RMND5B, XPR1, QSER1, WNK1, ASAP2, BICDL1, SMG7, TRAF3, HNRNPF, RFWD3, NUP107, MAPKAP1, PPP2R5E,
MKI67, RPS5, ANKRD11, NOL11, MYDGF, SEMA3C, JARID2, GNAQ, HCFC1, FTSJ3, SIPA1L3, PDIA6, FANCI, RPS20, RPS18, RPS12, PRRC2C, NDUFAF6, ETV6, PLCB1, SPRED2, RPS27, PAN3, GPHN, RPL28,
DYNC1H1, E2F3, NHS, SMC4, SMAD3, CADPS2, NBPF19, ZMYND8, TEX10, RPL7A, NCAPG2, UBAP2, ERI3, TUBD1, TCERG1, ARFGEF3, LDLRAD4, VPS72, YWHAE, BRK1, SNRPA, ACER3, RBM3, SMG5, RPS24,
CDV3, VAV2, SUPT16H, COBLL1, GINS2, TIAM1, SASH1, EMP2, SHANK2, GNA14, ZCCHC7, MYO5C, RSU1, PCNX1, CAPZB, BRIP1, LMTK2, PICALM, PRR11, FOXRED2, RPS17, TYW1, NOP58, NTN1, NSD2,
DNAJC1, NUP205, FGF13, TRIO, NUMA1, PPM1B, PSMD2, RPS7, SMARCA4, TAF15, NHSL1, ACTG1, ATP5MJ, TET3, PKP4, PFN1, DNM2, EZH2, ATXN10, EIF3E, RPS11, SCD5, VKORC1L1, GAS2L3, MAP3K20,
MYO1E, PIEZO1, BRCA2, CSDE1, GAPDH, BAZ1A, IDE, KPNB1, PLOD2, OPA3, UBR5, ABHD2, MYO10, HNRNPC, SYCP2, SLC71A2, ARID1A, STAG2, TANC2, G3BP1, NFIB, FBXW7, ARHGAP11B, TRAP1, CANX,
GLYR1, WASF2, IGF1R, PARD3, SLTM, ENO1, TMEM150C, UTRN, HECTD4, GTF2I, GPSM2, CASK, CRTC1, EYA2, CDYL, SLMAP, UBE2R2, BMP7, SSR4, RPLP1, KYNU, DSPP, XPO5, CMSS1, PRKDC,
PBX3, APBB2, TRIM28, FAF1, SLC12A2, FLNA, TFF1, IFI27, NUP160, SLC4A7, RAB31, ADNP, RPRD2, PLXNA4, ALG8, SGO2, LGALS3BP, HNRNPD, HEATR5B, ARF4, GPATCH2, PPP1CA, ATE1, FOXO1, TPX2,
PCSK6, RACK1, ADIPOR2, PTPRF, HECTD1, TRIM33, NUP155, RPL35, MED12L, EVPL, FOXK2, PRKCE, GNPDA1, PBX1, HUWE1, FANCC, PSEN1, PITPNB, ATAD2, MIB1, EPS15L1, EHBP1, CTSD, STX8, SHLD2,
RPL13A, SPTBN1, NECAB1, PPM1E, ARID1B, SMCHD1, RUNX1, ARMH3, ISG20L2, CALR, FOXP1, XRCC5, BUB1, TASOR2, AGR2, GLG1, HSPA5, MBOAT7, UBE2E2, THOC7, ATG7, RPL14, UNK, SFPQ, SIDT1,
MYO1D, CHD4, MTA3, AGAP1, ADARB1, MDM2, RNASE1, SEPTIN9, PHF14, LIMS1, DNMBP, MAPT, VTA1, CFDP1, RPLP0, DDX46, ANKS1B, CNOT10, MRPL13, RAB22A, HNRNPUL1, CAP1, MMS22L, COX8A, SMYD3,
ACSL3, STRN3, MELK, RASA2, RSRC1, PTPRG, PRRC2A, MAP3K9, RPL27A, CKAP5, RPS19, SENP6, INPP4B, TSEN2, SNRPB, PCNX2, FMN1, VPS13A, STT3B, PPP6R3, NEO1, SNX4, CD2AP, DGKH, NUP210,
PABPC1, CALU, PRKCA, PMEPA1, TASP1, P4HB, ZFAND3, ESRP1, RARS2, DHDDS, MAST2, SNRNP200, NPM1, FOXK1, WDR59, CTNNA1, SMURF1, TMOD3, SPTLC2, PXMP2, LRPPRC, SND1, SH3BGRL, PTRH2, USP34,
RPS21, MTHFD1L, OLA1, SNRPD2, CENPF, PTGES2, MRTFA, KIAA0232, RNF168, MAPK9, NAV2, LRP8, USP32, NUP153, DNAJC22, TLK1, LONRF2, MYCBP2, MIS18BP1, NR2F2, ASAP1, KIF5B, UBE2G1, FUS, ABCC3,
CAPRIN1, CSE1L, BRI3BP, RPS2, TGOLN2, MAN1A2, AURKA, SLC19A1, RPS3, CCSER1, ATP2A2, ZRANB3, EPCAM, CPNE3, WDHD1, PRICKLE2, RBFOX2, RNF130, ROCK2, BIRC6, CEP95, VCP, NEBL, ARPC2, PDXK,
PUS7, ECT2, ITGB4, IQANK1, EIF4B, CLPTM1, HERC2, SLC25A5, KNL1, MACROD1, CBX1, KIF14, TBCD, CLSTN2, POLK, DDX42, SPIRE1, ZSWIM5, GNA12, AAK1, RPL37A, FANCA, KANSL1, RPN2, GTF2IRD1,
RUFY1, FUBP1, LMNB1, GMDS, CHD1, CENPP, GSE1, RPL10A, ACACA, ANP32B, PRIM2, POLR1A, RABGAP1L, PRC1, ADGRG6, THSD4, CD81, CLTC, OSBPL10, CLASP1, CPSF2, DOCK1, MTHFD1
